Organism: Homo sapiens
Source: Enrichr library Diabetes Perturbations GEO 2022
Set type: genes differentially expressed in disease samples or models against controls
Resource: https://appyters.maayanlab.cloud/#/Gene_Expression_T2D_Signatures

Up-regulated or higher (185):
GPRC5D, BEX1, RGS22, SPOCK2, CLVS1, CEBPE, COL4A6, NRGN, HP, CRABP1, TENM3, XKR5, DPYSL3, DNAH3, SYT1, SNAP25, ECHDC3, IL6, MGP, ZDHHC15, CTH, CAMK2A, SACK1C, NXPH3, WNT10B,
HSF5, RPS6KL1, RXFP1, AIF1L, MXD3, ATP1B1, SCN10A, COL28A1, CPLX1, FJX1, KNTC1, RET, RNF208, HLF, SHD, LRRC75B, TRIM75, TNFRSF17, TBC1D10C, PGBD1, SCN9A, EYA2, HOMER2, TMEM217, CAPN6,
CD7, HEATR9, NLGN3, CCNA2, BTLA, NALCN, VCAN, CAV1, SIX6, OTOS, CACNA2D1, TMEM163, GSTA4, RRM2, CD177, SP6, CADM3, LAMC2, GLDN, EFCAB5, L1TD1, SCN1A, MMRN2, GJD4, CLEC12B,
DCSTAMP, BMP2, NUF2, LIN28B, ADRA2A, CPN2, FZD6, RASGRF2, SSPN, MYOZ2, DUSP13B, ZDHHC19, GPRC5B, PHACTR3, PLS1, PXDN, ASB4, ST8SIA6, EFNA1, FAM171B, FGF18, ACKR3, MAPK13, CITED4, DGKI,
STMN2, SCG3, POPDC1, ECHDC2, KCNA4, MYLK2, ST6GAL2, AMER2, TH, OLR1, LRRN3, MND1, QPRT, EPHA7, LAMA2, CDH6, CCNJL, PKIA, HSPB2, EVC2, PRKAA2, EREG, TNXB, IL34, PCDHGA9,
SNRPN, PLAGL1, CHRNB3, TINAGL1, SACK1D, PDE6C, HR, EDA2R, AQP1, GPR179, COL10A1, GRM2, MYO5B, ASXL3, POU5F1, UBE2QL1, TSPO2, SERPINB12, MMP17, CCDC136, GFI1B, PAK3, ACER1, HMGCS2, RIMS4,
WNK2, EBF3, P2RX2, ADTRP, CRISPLD2, TMED6, RAB40B, CENPH, IL7, SLC9A4, PGM5, CX3CR1, SLC13A3, TMEM132C, CYB561, CD207, LILRA5, TTPA, ITGAX, C8A, COL14A1, PBK, TMEM119, CDH1, TSHB,
TTK, DRC12, NETO2, TMEM255A, VIT, HOXB8, TMEM26, RARRES1, OTP, FCRLA

Down-regulated or lower (175):
CFAP61, ADRA2B, RASL10A, CPT1B, CKM, TMEM88, MST1, ACTA1, ZPBP2, ENKUR, ASTN1, FASN, BTBD18, VWA7, CACNA2D2, TNFSF18, AANAT, MSH5, TMC1, CHST10, TMC7, UNCX, SH2D4A, FAM229A, SLC9A3,
APOM, APOC1, SLC5A2, SLC2A5, MYLIP, IL23A, FBXO32, CFAP53, AGT, SPAG8, RXFP3, OPRK1, OVOL1, ZSWIM5, DLL3, ACSBG2, C6, LIPC, TULP2, ASMT, OBSCN, VSX2, ATG9B, ALPL, CCL17,
HSPB8, HORMAD1, FMR1NB, TRIM69, CLDN7, KCNAB3, CFAP161, ADRA1B, OSBPL5, TMEM151B, STAB2, TNN, DNAAF19, SYCP1, COBL, ACACA, ACSL3, SARDH, TGFA, WIPF3, DGAT2L6, ITIH5, POU3F4, ICA1L, MYO15B,
ISM2, DNAH1, COLEC11, PAQR6, GPR137C, SPATS1, VIPR1, PLA2G4B, CNNM1, OCLN, CES5A, SYN1, PTPRCAP, ETNPPL, GRAMD1B, SHANK2, TTLL11, RAB27B, SLC25A48, MGAT4C, ABCA1, ABCG1, LEMD1, PCOLCE2, RAD51B,
TLCD1, SP9, TDO2, IL23R, SLC28A3, GAL3ST3, SYT4, ELOVL2, VSIG4, POLN, BEND7, SHH, SEMA5B, FGF1, OSTN, RHBDL1, SLC16A2, AGER, EDN1, SMIM10L2A, CORO6, TUBA8, QRFP, FLRT1, TMEM74B,
ADAMTS13, GRIN2A, EFCC1, MYBPHL, MEF2B, ACTN3, LBP, NXPH4, IHH, GJA4, PCDHB13, WNT4, TMEM239, ANKS1B, ICOS, CCK, ERICH6, KLHL10, CHRNE, APOC4, ONECUT3, FCGBP, CABP4, BARHL2, ADIG,
SGK2, SACK1E, CYYR1, SOX15, BHMT2, FOXA3, AASS, WNT3, NR1I3, TMEM200A, PCDHB16, SREBF1, PALMD, CFAP126, LPCAT3, SERPIND1, HOXB2, CNIH2, GLIS1, ZIC5, NOL4, CD38, NLRP6, SLC5A10, BRSK2

Set: GSE112213 M-LXROE-S196A-LdlrKO Mm Macroph
Study: GSE112213
